Organism: Homo sapiens
Source: Enrichr library LINCS L1000 Ligand Perturbations
Set type: genes differentially expressed after treatment with a ligand
Resource: https://clue.io/

Up-regulated or higher (154):
CD47, GIMAP4, ST6GALNAC5, BATF3, TOP2A, TXNIP, EPB41L3, SERINC5, DAPK1, IGLV3-19, EIF5A, EFNA1, MALL, H1-2, CXCL11, SC5D, NUP210, SAT1, RNF11, TRD, SELENOW, CCL2, HOXC6, HBB, CD55,
S100A1, VPS28, GUSB, NDNF, FNDC3B, RNASE1, MIPEP, HIP1, IGLV1-40, SORL1, TRDV3, GLS, SFRP1, CYP1B1, LAMP2, CCNB2, CCR2, CLIC5, FCGR2A, COL4A2, KLK10, RAB14, STS, ZNF217, CYBA,
PTP4A3, NAT1, ARHGEF3, LRP4, LOC100505650, WSB1, CLDN3, NTRK2, CASP10, ASCL1, ZBTB18, RETREG1, POLR1D, TFF1, CSGALNACT1, BMP6, MFHAS1, CHST15, NPTX2, AQP1, SYNJ2, PDZK1IP1, GALC, SLC5A3, ARG2,
CTSS, MDFIC, SOD2, SUB1, NOTCH2, PECAM1, SLC39A8, FABP4, LXN, ATP10B, E2F2, CALCRL, ST6GAL1, MUC4, CCNG1, PELI1, TMPRSS2, FBP1, SEMA4D, GLG1, COL1A1, SPON1, KLK11, UFM1, DNAJC12,
SLC39A6, SFRP4, MMP7, AKR1C3, SPINK2, LPAR6, CKLF, SNX10, MEF2C, KLK3, ZMYM2, UBQLN2, IQGAP1, LST1, MMP3, TFF3, DPP4, CFI, ZC3HAV1, BHLHE41, ITM2C, ZNF586, HOXD1, MAP7, TNFSF10,
DNTT, TARP, AMD1, TCTA, CCN2, APOD, AQP3, RNF144A, MYH10, NINJ1, DFFB, GIPC2, DCN, ATP6V1G1, DPYSL3, LY96, ZBED2, TRH, SLC27A2, PAEP, ACSL1, TPD52, GIMAP6, DLK1, SERPINA5,
TAPBPL, TOMM20, CYTIP, PPP2R5E

Down-regulated or lower (154):
SYT11 UBE2E3 BASP1 TCN1 MID1IP1 TGFBI KRT7 LTF PFN2 STC2 PBX1 FST S100P TXNDC9 DNAJB9 CADM1 RIN2 EDNRA EGFL6 PEG10 HEY1 PLOD2 H1-0 PVALB LYST
EFNB2 S100A8 ADH5 SLC16A7 FLRT3 FGB NEBL GULP1 S100A2 GNAS IGHD SRPX PLPPR4 ROBO1 GPNMB SPIB KRT5 DUSP2 PTN IFI27 SDC4 NETO2 IL1RN SEMA3C B4GALT1
KLF4 PLCB1 SOX11 CST7 NFATC3 SERPINB2 BEX1 LTBP1 GNL3L VAT1 IGL PAX5 PKM SRSF10 PPP1R3C SYBU CDK14 RAB31 PTPRM HMGA1 ACTR2 RGCC ZIC1 IGSF3 TMEM45A
ATM POSTN BCAS3 KLF9 AKR1C2 EFEMP1 SERPINI1 DFFA SETBP1 ODC1 EFS TRAC MEIS1 GSDME KRT8 GPM6B ORM1 RAB13 IGHM TCF4 CXCR5 CD24 GRB10 AHNAK2 TFAP2A
NOTCH3 RPS11 RGS4 GGH DIPK1A ADGRL2 UCHL1 EZR ID3 HAL SMC6 MECOM TRPS1 LCK EPAS1 TIMP3 ADK PEBP1 ACKR3 DKK1 RUVBL1 FBN2 REEP1 FGG TPSB2
SRGN IDI1 PSAP MID1 MS4A3 B3GALNT1 TCL1A MUC5AC TRAPPC3 PER1 RRP12 TMEM47 PAWR COL8A2 ID1 CYP4B1 ZFP36L2 SLC5A6 PCOLCE2 JAG1 CPA3 VDAC1 GATM FADS2 KCNMA1
PTPRO PENK ZNF652 MS4A1

Gene list: BNGF-HS578T
